GSE199644 3 V 2 PALMITIC ACID MOUSE
Mus musculus, Enrichr library RummaGEO DrugPerturbations 2025

Study: GSE199644
Set type: genes differentially expressed after treatment with a drug or compound
Resource: https://rummageo.com/

Up-regulated or higher (1283):
Lzts2, Psd, Qars1, Arhgef28, Dnaaf19, Crybb1, Lipe, Zswim4, Stard4, Dusp4, Hint2, Atp13a2, Ca7, Washc1, Arvcf, Efna4, Ep300, Srek1ip1, Invs, Aasdh, Pdk1, Sike1, Fam3a, Sirt3, Vangl1,
Mllt11, Hax1, Rbms2, Mtss1, Pdia2, Il17ra, Gpr37l1, Amn1, Ccpg1, Dvl3, Psap, Atp9a, Tlcd1, Wnk4, Golgb1, Ticam1, Arhgef7, Dusp13a, Itgb4, Acsl3, Angpt1, Syp, Tbc1d17, Epn2, Tsc22d3,
Gpatch11, Tlcd5, Ttll3, Slc25a12, Hgs, Tnrc18, Tmem250, Igsf8, Acsl1, Cr1l, Rcor3, Cfap210, Stx18, Pdk2, Dele1, Inhbe, Foxo4, Aamdc, Wdr6, Notch2, Zc3h7a, Acadl, Tes, Soat2, Tspan9,
Mavs, Dio1, Rtp4, Tpcn1, Catsperd, Cry2, Zfp219, Pink1, Foxj1, Ccser2, Anapc2, Rnf166, Lrp10, Cic, Tsc1, Vps13c, Pgd, Aldh9a1, Arhgef5, Rreb1, Capns1, Ndrg3, Deptor, Adnp, Gys1,
Rnf167, Pak3, Ltbr, Nr1d1, Dapk2, Proc, Grtp1, Drc10, Pdk4, Pex11g, Wdsub1, Ap3d1, Pcdhgc5, Ankrd23, Pcmtd2, Rapgef1, Pex12, Sgta, Anxa10, Slc15a2, Prr13, Kmt2e, Dennd11, Ulk1, Flt3l,
Trim41, Pld3, Rogdi, Scly, Timm10b, Dusp6, Erlin2, Rab5b, Mrpl4, Tmem115, Junb, Camta2, Bcl6, Gzf1, Ap5z1, Ankrd40, Tbc1d9b, Chrnb3, Ap3m2, Rnf213, Hyou1, Bmal1, Dnpep, Pxn, Rab40c,
Edem2, Bcl3, Hivep1, Spire1, Bicd1, Plekha4, Alg10, Rnf214, App, Glb1l, Adissp, Chd2, Mettl27, Ankrd11, Bloc1s1, Bcr, Hspa4l, Dop1b, Frs2, Slc18b1, Ushbp1, Unc45a, Fam187b, Tmem51, Kctd21,
Spata32, Cxxc5, Usf1, Atrn, Slc35a2, Ddit4, Bckdha, Nfic, Atp6v1g1, Scn2a, Slc40a1, Yipf3, Arhgef1, Tgif1, Csf2, Ttyh2, Ift46, Usp20, Ccdc125, Ptcd1, Dnajc18, Map1lc3b, Gch1, Ahnak2, Scaper,
Ern1, Fzd5, Creb5, Klhl36, Il21r, Slc7a11, Wdr81, Etfdh, Spns1, Atg9a, Cpt1a, Gmpr, Zhx2, Mlph, Alg12, Pigv, Abhd14a, Zfp316, St6galnac6, Mindy2, Zfc3h1, Arid4a, Clip2, Hs1bp3, Fam234a,
Agpat1, Acp6, Plin3, Rnf181, Akap8l, R3hdm2, Itpr2, Atf6, Rhog, Pxylp1, Megf8, Dpf2, Btg1, Idua, Vasn, Rhou, Jun, Pycr1, Acacb, Rpgrip1l, Pnrc1, Plpbp, Nudt16l1, ZNF839, Tnfsf15,
Sh3yl1, Fbxo41, Idh1, Tmem259, Hmg20a, Gpr137, Fbxw4, Spata2l, Tctn1, Brap, Ampd3, Sfxn4, Zbtb18, Tmem106c, Oaf, Tmed4, Asl, Cpped1, Irf2bp1, Foxo3, Kdelr1, Dctn1, Prkcq, Wdr13, Dhrs3,
Fars2, Klf11, Naa80, Trim56, Csf1r, Calm3, Esd, Myl6b, Ncoa2, Calcoco1, Fbrs, Ciart, Mppe1, Gcc1, Cars1, Helz2, Znfx1, Cpne4, Atg14, Cachd1, Anpep, Dctn2, Gmppa, Lcmt1, Mon1b,
Ralgds, Ttc38, Sgpl1, Dok3, Kdm3a, Rnf123, Psat1, Hmox1, Acp2, Abhd4, Eif2ak3, Xkr6, Ypel2, Arhgap44, Atxn2, Brat1, Sil1, Trmt1l, Numbl, Zfp592, Tlcd2, Fosb, Erc2, Herpud2, Oit3,
Dock1, Iffo1, Pla2g6, Zfp385a, Dnah11, Camk1, Phkg2, Dixdc1, Mfhas1, Zfyve26, Mblac2, Nabp2, Ndrg1, Kbtbd11, Ephb6, Trim47, Aifm3, Acss2, Map2k6, Retsat, Kank3, Ncoa6, Fbh1, Mipol1, Vldlr,
Pde4c, Ppp2r5a, Rsbn1, Cdpf1, Flvcr2, Evi5l, Adipor2, Dnai7, Fyco1, Cpt2, Dlg5, Ap5s1, Cdip1, Gdi1, Fignl2, Zmiz1, Pfkfb2, Vegfa, Abhd5, Cd300lb, Gphr, Yipf2, Ppp1r10, Cd3g, Ccdc85c,
Lrp5, Snx30, Wbp1, Prpsap2, Plpp5, Mmd2, Coasy, Tbc1d20, Pon3, Rtkn, Egfl8, Spaca7, Ift140, Cilk1, Slc7a7, Mien1, Lman2l, Ppm1k, Map3k2, B4gat1, Pmaip1, Apobec1, Rere, Mau2, Tvp23b,
Slc6a13, Nipal3, Kifc2, Tmbim1, Sertad1, Phf1, Slc1a4, Fcgrt, Lpxn, Fbxo32, Garem1, Pgap2, Cnpy2, Bnip3, Pex16, Rps27a, Midn, Ctsz, Cradd, Hsd17b11, Dnajb14, Cirsr, Depp1, Ggt6, Nkx2-9,
Trafd1, Rabac1, Snx1, Crat, Mxd4, Ghdc, Pcyox1, Vhl, Pi4kb, Vps35l, Gramd2b, Ulk2, Tmem192, Dram2, Cfp, Pheta1, Wipi2, Mxd1, Zfp36l1, Foxo1, Spmip2, Cep164, Lrg1, Rassf3, Ascc1,
Nit1, Zfp62, Dcaf11, Prob1, Tcp11l2, Ulk3, SERHL2, Aifm2, Ddit3, Tradd, Smim19, Pgap6, Mocos, Pld2, Bcl9l, Flcn, Lpin1, Tnip1, Zmiz2, Tmem170, Camkmt, Lrrc8d, Tmub1, Abcd1, Plin2,
Ngf, Mapkbp1, P2rx6, Zbtb21, Ggn, Asap2, Slc16a6, Cnnm4, Glb1, Angptl6, Tyk2, Coq9, Fnbp1, Hscb, Stat3, Proser1, Lgals8, ZNF358, Heca, Serinc3, Abtb2, Ppp1r12b, Med23, ZNF646, Sirt4,
Tap1, Elmod3, Bcl11b, KIAA0930, Unc50, Hk1, Tmco4, Cdc42ep4, Rras, Smim1, Zmym6, Aff2, P4hb, Dhcr7, Cplane1, Mtmr3, Bdh2, Tob2, Ralgps1, Fam20c, Vps37b, Slc5a3, Ggnbp2, Zfp672, Aldh4a1,
Decr2, Brip1, Tap2, Tle5, Scarb2, Rom1, Gpt2, Acaa2, Ppp1r15a, Pwwp2b, Cys1, Dzip3, Chpf2, Mei4, Phlda3, Fndc3a, Ubap1, Hbp1, Ankrd42, Smim14, Napb, Hadh, Ap3b1, Nr1h2, Txndc16,
Niban1, Rdh11, Plcl2, Pard6a, Nrp2, Prr14, Pomt1, Zbtb4, Brpf3, Otud5, Ip6k1, Rela, Zscan2, Tmem179, Lonp1, Efcab12, Dctn5, Layn, Ccdc92, Ifnlr1, Cfap119, Agpat4, Zc3h3, Socs2, Acrbp,
Cdk20, Nacc2, Tspan17, Nkain2, F11r, Ccni, Kazald1, ZNF3, Sympk, Sumf2, Narf, Atf5, Plekha5, Tnfrsf1a, Inpp4a, Lin37, Slc9a9, Ebp, Stxbp4, Hexb, Myd88, Slc35g2, Fbxl20, Per3, Dcun1d3,
Nfe2l1, Mef2d, Mex3b, Dnajc4, Kiz, Ric8a, Pxdc1, Klf1, Spty2d1, Stk36, Chd9, Sirt7, Zdhhc9, Alkbh5, Tnfsf12, Zfp260, Tex264, Tapbpl, Arsk, Adamts7, Bahd1, Dnaaf3, Ackr5, Fhip2a, Asxl2,
Ezh1, Fam53c, Napa, Fads1, Lamp2, Gprc5c, Vezt, Zfp668, Usp19, Tmem41b, Irf2, Add1, Etnk1, Ergic3, Ube2h, Zcchc14, Dpp9, Cdhr2, Stambp, Plgrkt, Tpp1, Top3b, Cntnap1, Lpcat3, Rbck1,
Syt14, Ankmy2, Bcas3, Pacc1, Ifi30, Cacfd1, Nxpe4, Coq8a, Frat2, Exd2, Slc38a9, Tle2, Trim21, Mtif2, Map2k5, Zc3h6, Fbxo31, Rad51d, Irgq, Zmym3, Pak1ip1, Cyb561a3, Osbpl2, Idnk, Dmpk,
Rnf170, Tnrc6c, Elmod2, D2hgdh, Mcoln1, Acad10, Keap1, Ncor1, Hsp90b1, Adam17, Dnajc28, Glrx, Efna1, Orai3, Ccndbp1, Vps11, Golga4, Ptgr3, Arnt, Erf, Baiap2l1, Pnpla6, Rfx5, Znrf1, E4f1,
Slc23a3, Ccdc97, Atf3, Glmp, Mboat7, Tmem94, Ndn, Tspan31, Rnf10, Cmtm4, Mtmr11, Pdgfc, Pnkd, Phf21a, Cnnm2, Tm2d3, B3gat3, St7l, Nprl2, Mcfd2, Ubl3, Ptprt, Cep95, Btrc, Dab1,
Vmac, Tmem62, Wnt4, Kctd13, Sesn3, Reep6, Igdcc4, Coro1b, Hsd17b8, Neil1, Abcb6, Nfil3, Tpra1, Tm7sf2, Txnrd1, Dcaf5, Smap1, Syvn1, Enkur, Reep2, Trak1, WASHC2C, Brd10, Zscan10, Antxr2,
Sestd1, Gdf15, Prkab1, Isca2, Zfhx4, Shc1, Srxn1, Cflar, Lrfn3, ZNF444, R3hdm1, Dcaf4, Sema6c, Atp6v1b2, Cox5b, Dagla, Mgrn1, Raf1, Irx3, Ptms, Rnf41, Xk, Ankrd13b, Msrb1, Itpkc,
Pdzk1, Spata46, Lgals3bp, Lysmd3, Herpud1, Rnf32, Col18a1, Kat8, Foxn3, Tmem140, Kiss1r, Foxp2, Xbp1, Bmf, Tshz1, Siae, Wbp1l, Ctns, Amer1, Snx33, Gse1, Sc5d, Flad1, Pex6, Egln2,
Mmp28, Zbtb12, Dhrs7, Ddrgk1, Tmem231, Gpr108, Zfp36, Cope, Ssh3, AU040320, Nhlrc3, Bbc3, Amotl1, Slc43a2, Cpeb4, Ids, Lrrc46, Inpp5k, Zfhx3, Arih2, Plbd2, Itfg1, Relb, Ocln, Serac1,
Plekhg2, Bbs4, Gsk3b, Coq10a, Ust, Ms4a7, Parp3, Mafg, Kcnk16, Dact2, Hsdl2, Klf9, Hdac6, Traf6, Pacs1, Eef2kmt, Vamp4, Ndufa6, Igip, Itm2c, Scarb1, Vps18, Slc22a15, Arhgap26, Echdc1,
Sft2d2, Zfp93, Cfap36, Pcmtd1, Rbmxl2, Zkscan8, Pcbp3, Mtmr12, Angptl8, Ddx19b, Trim2, Faap24, Hilpda, Abhd14b, Jarid2, Pde4d, Mknk2, Arl3, Hpn, D130043K22Rik, Rdh5, Mroh1, Tenm1, Zbtb7a, Lrpap1,
Trp53inp2, Atrnl1, Rfx3, Zc2hc1c, Ctdsp2, Zfand5, Zfp865, Psen1, Cfap410, Pikfyve, Dedd2, Snx14, Fiz1, Clstn1, Slc27a1, Mrtfb, Pgpep1, Pnrc2, Nt5c2, Inpp5e, Parn, Tob1, Aff4, Siah2, Ctso,
Tmem8b, Ttc17, Agbl5, Gnptg, Zc3h10, Atp8b3, Numb, Pigq, Rnf115, Lnx2, Slc39a3, Ypel5, Dnajc14, Nedd9, Socs5, Maff, Cdkn1b, Ptpre, Nfkbie, Prnp, Por, Sh2b1, Ypel3, Drc3, Fam227a,
Mink1, Pex5, Tollip, Atat1, Retreg2, Dync2i1, Trp53inp1, Nek9, Ubald1, Sidt2, Itgav, Fam135b, Wdr37, Dyrk1b, Ttc9c, Gatd3a, Rasgef1b, Slc25a1, Col11a2, Ccdc159, Ankrd12, Grip2, Lrsam1, Ppargc1a, Ankhd1,
Kdm6b, Adgre5, Cnppd1, Ice1, Smpd2, Kdm5b, Pik3r2, Nkiras2, Pnpla8, Hnf1a, Col4a5, Npc2, Srrm4, Tceanc2, Tmem132a, Uvrag, Gprasp3, Adck1, Pkn1, Nicn1, Igf2r, Phospho2, Sqstm1, Esrp2, Arsa,
Nfkb2, Rassf6, Stx5a, Plekha2, Marchf2, Zfp768, Slc38a6, Tcim, Rrad, Naa60, Arhgef3, Rab17, Dgkq, Gtpbp2, Lag3, Galm, Arhgef9, Stoml3, Slc27a4, Grina, Sh2d4a, Tigd2, Ip6k2, Itsn1, Pcyt2,
Rbm5, Ctsb, Mfsd11, Kansl1, Gpr107, Bicra, Ldb1, Sall1, Ext2, Fam13a, Dnajb2, Plekho1, Dennd4c, Susd6, Sik3, Tmem243, Hyal1, Pnpla2, Tom1l2, Nfkbib, Spsb2, Tnfrsf25, Mtfr1, Rfxank, Fkbp15,
Unkl, Gaa, Tspo, Kdm4a, Epc2, Madd, Il5ra, Psmd11, Fam229b, Ankra2, Slc29a3, Dst, Slc46a1, Slc3a2, Dpp7, Rap2b, Extl1, Slc48a1, Slc25a20, Hspa5, Nars1, Pank1, Twsg1, Nucb2, Gripap1,
Ttc23, Egr1, Creb3l2, Trim68, Kank1, Mfap3l, Gpr146, Senp7, Capn1, Zbtb7b, Itm2b, Dhrs9, Mtnr1b, Cep162, Mapkap1, Dok4, Trib3, Ccl25, Cracr2b, Sppl2b, Stra6, Sharpin, Slc2a8, Epas1, Tbc1d7,
Bcap31, Heatr5b, Ccdc28a, Zbtb43, Fcsk, Borcs8, Fam171a2, Nudt8, Stk38, Cgrrf1, Dalrd3, Taok2, Kcnj16, Zswim3, Vamp1, Akt1s1, Crebrf, Rara, Ralgapa1, Auh, Slc9d1, Klhl21, Setd4, Hivep2, Gpt,
Leap2, Kdm7a, Fchsd1, Lpin2, Ogt, Hid1, Slc25a44, Baz2a, Sdf2, Tmem184c, Fam89b, Emsy, Spg21, Zfp329, Kmt5c, Ttll10, Arrdc3, Zfp318, Mettl21a, Rin2, Fkbp8, Nphp1, Pcnx3, Irf2bpl, Pkm,
Zkscan5, Cd14, Dbp, Slc49a4, Dnajb12, Dnah6, Aspscr1, Pnpla1, B3galt4, Nmnat1, Stx4a, Cdh16, Tmem175, Iba57, Zbtb40, Camk2b, Hsd17b2, Ctxn1, Nfia, Fam120b, Serpina7, Wdr19, Six5, Ripor1, Vps72,
Mknk1, Exoc3l, Sin3b, Stom, Khnyn, Tecpr1, Klf4, Apbb1, Akap7, Nbea, Tmem276, Parp16, Rnf114, Urgcp, Zfp319, Cmbl, Arhgap21, Mapk8ip1, Ehmt2, Pomgnt2, Uvssa, Xpr1, ZNF408, Kdm4b, Tesmin,
P2rx4, Zbtb44, Mbd6, Ttyh1, Alg2, Flvcr1, Gal3st3, Tmie, Hook2, Map3k11, Rigi, Ccng2, Slc16a11, Tmem86b, Ocel1, Hoga1, Otud7b, Rnf185, Slc38a3, Rmnd5a, Gabarapl1, Nedd4l, Atxn1l, Sh3rf1, Sack1h,
Inf2, Sel1l, Tkt, Rundc1, Gbf1, Srpk2, Tbc1d13, Zfp628, Uckl1, Npc1, Prxl2a, Tbcel, Fbxw5, Gpr39, Dync2i2, Elovl5, Sdccag8, Terf2ip, Slc26a1, Dlgap4, Ccdc157, Ercc4, Gabarap, Mapda, Stard3,
Grb7, Rbbp9, Samtor, Sertad3, Fktn, Slc38a7, Cited2, Ubl7, Ttc39c, Ano8, Pbxip1, Saraf, Eci2, Shisa5, Fads2, Card9, Tmub2, Ik, Plcb1, Zfand2b, Brwd3, Ptdss2, Pip5k1b, Hapstr1, Klc4,
Kifbp, Areg, Asns, Dtx3l, Sptssb, Prkdc, Fahd1, Rab11fip3, Cox14, Bicral, ZNF189, Rita1, Tbccd1, Irf2bp2, Zfp710, Mrap, Setbp1, Atraid, Etfb, Kmt5b, Slc50a1, Epha7, Zer1, Cbr1, Gigyf2,
Bltp3a, Slc30a4, Lhfpl2, Katnip, Elac1, Atosa, Shb, Lrit2

Down-regulated or lower (201):
Abce1 Acad9 Actg1 Actn1 Actr2 Ajuba Aldh16a1 Alg8 Alkbh1 Amotl2 Anp32a Api5 Atf7ip2 Atic Calm2 Cand1 Carnmt1 Cav2 Cbfb Ccdc86 Cct3 Cct4 Cd24a Cd83 Cdc25a
Cert1 Chd1 Ckap2 Clcc1 Cnbp Cnot6 Csrp2 Ctps1 Cxadr Dbr1 Dck Ddb1 Ddx1 Ddx21 Dna2 Dph5 Eed Eef1g Eif3e Eif3g Eif4a1 Eif4b Eif4e Eif4g1 Elavl1
Ergic1 Fbl Fcmr Ftsj3 G3bp2 Gart Gfer Gmps Grwd1 Hdac2 Heatr1 Heatr3 Hk2 Hnrnpa3 Hnrnpd Hnrnpf Hnrnpk Hnrnpu Hspa4 Khdrbs1 Klhl22 Krr1 Lats2 Letm1 Lfng
Liph Lpcat1 Lpgat1 Lrrc40 Ltv1 Luc7l2 Ly75 Mak16 Mapre1 Mcmbp Metap2 Mfap2 Atr Mmgt1 Mme Mphosph10 Mrpl18 Mrpl54 Mrps28 Msantd7 Msn Mthfd1 Mtrex Myef2 Naa15
Naa40 Naa50 Naca Nap1l1 Ncbp2 Nfyb Nolc1 Nop58 Nsun2 Nucks1 Nucleolin Nudcd1 Nup153 Nup35 Obi1 Otud4 Parl Parvb Pcnp Pds5b Pdss1 Pmpca Pno1 Pola1 Polr1g
Polr2m Ppat Ppp1cb Ppp1r7 Ppp3r1 Pprc1 Prep Prkci Prkx Prpf19 Prps1 Ptges3 Pum3 Pus1 Pus7 Rbbp4 Rbm3 Rdh10 Recql Rnf145 Rpf2 Rpl10 Rpl35 Rpl39 Rpl7
Rpl9 Rras2 Rrp9 Rsl1d1 Scoc Set Sinhcaf Skp1 Smarca5 Smchd1 Snn Snx5 Spart Srsf1 Srsf3 Sumo1 Syncrip Tagln2 Tango6 Tbc1d1 Tcp1 Tent5b Tex30 Tfrc Thap12
Thoc3 Thumpd1 Timm8a1 Tmtc3 Tomm70a Topbp1 Tpm4 Trim28 Trmt10a Trmt2a Trmt6 Tsr1 Uba2 Umps Usp37 Usp46 Usp7 Utp15 Utp6 Vkorc1l1 Wdr1 Wdr3 Wdr77 Wwc2 Zfp367
Zfp706
